VU-0447126-2
Homo sapiens, Enrichr library LINCS L1000 Chem Pert Consensus Sigs

Set type: genes differentially expressed after treatment with a drug or compound
Resource: https://maayanlab.cloud/sigcom-lincs/#/Download

Up-regulated or higher (244):
ADH1B, ADH5, ADIRF, ADRB2, AGL, AGRN, AHCY, AHNAK2, AKR1B1, ALDH1A3, ALDH2, ALOX5, ANXA1, ANXA5, APOD, ARMCX1, ARMCX2, ASPH, ATG3, ATP1A2, ATP8B1, AZU1, BANK1, BLNK, BMP2,
BZW2, CADPS2, CAPG, CAST, CCND2, CCNF, CDC20, CDCA4, CDH1, CDK14, CDK4, CDKN1B, CFD, CHI3L1, CHRDL1, CIB1, CILP, COG2, COL4A3, COL4A5, COL5A2, CRABP1, CRELD2, CROT, CRYAB,
CST6, CST7, CTNND1, CTSG, CTSH, CTSK, CXCL14, CXCL9, CYBA, CYBB, CYP24A1, CYP26B1, CYP27B1, CYP4B1, DBI, DHRS3, DKK1, DLD, DPY19L1, ECM1, EGFL6, EIF5B, EMP2, FABP4, FABP5,
FAM107A, FARP1, FASN, FBLN1, FBN2, FGB, FGF1, FGG, FGL1, FXYD5, G0S2, GBP1, GNAS, GOLGA8A, GOLT1B, GPC4, GPM6B, GPNMB, HAUS3, HEATR1, HMGB1, HMGB3, HOOK2, HOPX, HPGD,
HSPA14, ID1, ID3, IGSF3, IL1R1, IL1RN, INTS6, IRAK3, ITGAV, JMJD1C, KCNJ16, KLHL21, KRT14, KRT5, KRT7, KYNU, LAMB1, LGALS1, LONP2, LPCAT1, LTF, MEF2C, MID1, MLPH, MT1E,
MT1F, MT1G, MT1H, MT1HL1, MT1M, MT1X, MXRA5, MYBPC1, MYO5C, NAA50, NAV2, NEBL, NEFH, NFIB, NKG7, NKX2-1, NOL3, NPIPB3, NTRK2, NUP85, OLFM1, PBX1, PCDH9, PCP4, PDE8B,
PEG10, PER3, PFKFB3, PFN2, PIK3R1, PLAAT4, PLCXD1, PLIN1, PLK1, PLP1, PLTP, PNN, POLR2L, PRODH, PTGDS, PTN, QDPR, RAB38, RBBP4, RBM15, RBM26, RNASE3, RPS6KA1, RUFY2, S100B,
SASH1, SCG5, SCPEP1, SELENOP, SEMA3C, SEMA4C, SEMA5A, SEMA6A, SEPHS1, SERPINB2, SETBP1, SETD4, SFTPA2, SH3BGR, SIK1, SLC16A5, SLC35E3, SLC39A4, SLC43A3, SLC75A1, SMARCA1, SPART, SPRED2, SPRY2, SRC,
SRGN, ST3GAL5, STK26, STOM, SUCLA2, SYT17, TAF1D, TARDBP, TBX3, TCF3, TCF4, TCIM, TFAM, TFPI2, THBD, TMC5, TMEM50B, TNNC1, TNS3, TPBG, TPM2, TRIP6, TRPS1, TSFM, TSPAN13,
TSPYL5, TTC39A, TUBA4A, TXNDC9, TXNL4A, UBE2E3, UPK1B, VAMP1, VEGFD, VRK1, VTCN1, WASL, WDR37, WWTR1, ZBTB20, ZC3H13, ZFP36L2, ZNF22, ZNF589

Down-regulated or lower (247):
ABCC4, ABLIM1, ACOT13, ACTB, ACTG2, ADAMTS1, ADAP1, ADIPOR1, AIDA, ANPEP, AOX1, ASAP2, ASNS, ATP10B, ATP6V1D, BEX3, BIN2, BMP7, BNIP3, BTBD3, C4BPB, CANT1, CAPN2, CASP10, CAVIN3,
CD14, CD163, CD46, CD48, CD55, CD9, CDH6, CDIPT, CDK5RAP3, CEACAM5, CEMIP, CES2, CLDN10, CLDN7, CLIP3, COBL, COCH, COL15A1, COL6A2, COL6A3, COLEC11, COXFA4L2, CPB1, CRISP3, CSRP1,
CST4, CTNNAL1, CTSZ, CYP2A6, CYP3A5, CYP51A1, DDAH1, DDIT4, DEFB1, DEGS1, DEPP1, DHCR7, DHX40, DLK1, DNAJA3, DNAJB6, DNM1L, DUSP1, EEIG1, EIF1AY, EIF2AK1, ELP1, EMC3, ENPEP, EPCAM,
EPHA3, EPN2, EPS8, ERAP2, EXT1, F12, F2RL1, FABP6, FAM171A1, FCGR2A, FCGR2B, FGFR3, FGL2, FILIP1L, GATA6, GCH1, GIMAP6, GLO1, GMPR, GPR88, GSTA1, GUK1, HK2, HMGCS1, HMOX1,
HOXB6, HOXB7, HPCAL1, HPGDS, HSPA6, HSPA8, IARS2, IFI6, IGFBP2, IGFBP5, IL1R2, IL32, IMPA2, ITGA6, JAG1, JAM3, JUND, KDM5D, KLF4, KLHDC8A, KLK10, KLK11, KLK6, KRT23, LAD1,
LAPTM4B, LCN2, LEF1, LGALS4, LGR5, LPCAT4, LRRC8D, MAGEA12, MAGEA3, MAGEA6, MAP3K5, MAP7, MAPK13, MEA1, MICAL2, MSLN, MSMO1, MUC16, MUC2, MUC5B, MXI1, MYRF, NDFIP1, NDRG1, NELL2,
NHERF1, NKX3-1, NMU, NPTX2, NQO2, ODC1, OSBPL10, P3H2, PCK1, PCSK6, PCTP, PDE10A, PDGFC, PDZK1IP1, PELI1, PENK, PHLDA1, PHLDA2, PLA2G2A, PLAT, PLK2, PPP1R11, PPP1R15A, PRDX4, PRKACB,
PRKCA, PRR7, PRUNE2, PSMA2, PSPH, QSOX1, RAD23B, RANBP9, RBP1, RBPMS, RDH11, RELB, RETREG1, RGS10, RGS4, RHOB, RIN3, RNF44, RNPEP, RPS4Y1, RSAD2, SCD, SERINC5, SERPINA1, SERPINA5,
SERPINE2, SIGLEC1, SLC38A2, SLC39A14, SLC3A1, SLC6A8, SMIM7, SMYD2, SNX10, SNX11, SOCS1, SORBS2, SORL1, SPINK4, SPON2, STAR, STC1, SUN1, SVIL, TAPBPL, TBL1X, TDO2, TFF1, TFF3, TGFA,
TGFBR2, TM4SF1, TM9SF3, TMEM158, TMEM176A, TMEM176B, TMOD1, TNFAIP3, TNFRSF11B, TNFRSF12A, TNFSF10, TNFSF4, TRIB2, TRPV2, TSPAN8, TXN, VCAM1, VNN1, WASHC3, WDR45B, WFDC1, WT1
